CRCGN017_MCF10A.TP53.M_24H:H06
Homo sapiens, Harmonizome dataset Carcinogenome Chemical Perturbation Carcinogenicity Signatures

hexylresorcinol 11.27 um perturbation at 24 h in MCF10A.TP53.M (Carcinogenome)

Set type: small molecule perturbation
Association: gene-small molecule perturbation associations by differential expression of gene following small molecule perturbation
Measurement: gene expression by L1000 assay

Increased expression (3):
- H2BC21 (H2B clustered histone 21)
- RALA (RAS like proto-oncogene A)
- GNB2 (G protein subunit beta 2)

Decreased expression (2):
- TXNDC9 (thioredoxin domain containing 9)
- HKDC1 (hexokinase domain containing 1)
